Organism: Rattus norvegicus
Source: Enrichr library DrugMatrix
Set type: genes differentially expressed in rat or human cells and tissues after a compound
Resource: https://ntp.niehs.nih.gov/drugmatrix/

Up-regulated or higher (300):
Abat Abcb6 Abcc2 Abcc3 Acaa1b Acaa2 Acads Acadvl Acly Acox2 Acsm2 Acss2 Adh1c Adh4 Adora3 Akr1a1 Akr7a3 Anapc2 Anapc5 Anpep Aox1 Apcs Apoa1 Apoa2 Apoe
Arap1 Arhgap8 Arhgef19 Atp5f1a Atp5f1c Atp5f1d Atp5mc3 Bsg Btf3 Btg2 C1qbp C2 C3 Ca3 Cavin3 Ccs Cd14 Cdh1 Cdv3l1 Ces1e Chst10 Cidea Cideb Cldn3 Clu
Cmtr1 Coa5 Copb2 Cope Cops4 Cops6 Copz1 Cox18 Cpt2 Crat Creg1 Csad Ctsf Cxxc5 Cyb5a Cyp2c6 Cyp2e1 Cyp3a18 Cyp3a23-3a1 Cyp51 Cyp7a1 Dcakd Ddc Decr1 Dgat2
Dhrs1 Dhrs3 Diaph1 Dnpep Dohh Dpp4 Dusp3 Dynll2 Ebpl Eci3 Eef1g Eef2 Ehhadh Ei24 Emc10 Emc3 Enc1 Ephx1 Esd Etfb Ethe1 Faap24 Fabp1 Fads1 Fads2
Fam120a Fam162a Fbxw5 Fdft1 Fgf2 Fkbp11 Fzd5 Gars1 Gbe1 Gcgr Gck Gclc Gclm Gda Gdf11 Glyatl2 Gmppa Grhpr Gspt1 Gsr Gsta2 Gstm1 Gsta3 Gstt1 Gstt3 Haao
Hand1 Hmga2 Hmgn1 Hp Hrg Ibsp Immt Ip6k1 Isyna1 Kank1 Katnbl1 Kdelr1 Klf6 Klkb1 Lage3 Larp4b Ldhal1 Ldhd Lhpp Lman1 LOC302085 Lyplal1 Macrod1 Masp2 Me1
Med25 Mgat3 Mgmt Mif Mlycd Mpnd Mpp1 Mrpl16 Mrpl30 Mrps12 Mrps16 Mrps35 Mrps7 Msmo1 Mtarc1 Mvd Mvk Mxd4 Myh9 Napa Ncln Ndufb10 Nfe2l2 Nfib Ninj1
Nipsnap3a Nisch Nit1 Nlgn2 Nomo1 Npepl1 Nptxr Nqo1 Nr0b2 Os9 Osbpl9 Osgin1 Oxa1l Pabir1 Pacc1 Parp16 Pbld1 Pcbp1 Pecr Perp Pfdn1 Pgap6 Pgls Pgrmc1 Pigr
Pklr Plbd2 Plec Plin3 Plpp2 Pmpca Pmvk Polg Prelid1 Proc Prodh2 Prph Psmc4 Psmd2 Psme4 Ptgr1 Pts Pxmp2 Pxmp4 Rack1 Rad23b Rbbp7 Rbis Reep6 Retsat
Rexo2 RGD1309362 RGD1564906 RGD1565157 Rnase4 Rnaset2 Rnf10 Rpl10 Rpl10a Rpl12 Rpl29 Rps11 Rps15 Rps19 Rps3a Rps6 Rps8 Rpsa Rrbp1 Samm50 Secisbp2l Selenbp1 Selenop Septin9 Sert1
Shmt2 Slc22a1 Slc22a18 Slc25a10 Slc39a4 Slc6a13 Smad5 Sptbn1 Srrm2 Stard10 Stbd1 Stmn1 Sts Stt3b Tacr1 Taldo1 Tardbp Tcea3 Tcp1 Tent2 Tln1 Tmed9 Tmem134 Tmem14c Tmem150a
Tmem176a Tmem205 Tmem214 Tmem97 Tpsb2 Trap1 Trappc1 Trim28 Tsen34 Tst Tubb4b Ube2z Ubl3 Ugdh UGT1A6 Wbp2 Wdr18 Wdr83os Xylb Ybx1 Ybx3 Ywhag Ywhah Zfp36l1

Down-regulated or lower (300):
Aadac, Abca8a, Acad8, Acadm, Acsl1, Adi1, Adtrp, Auh, Ahcy, Aif1, Akr1c14, Akr1d1, Alb, Amacr, Ammecr1l, Ang, Apoa5, Apoc1, As3mt, Asgr1, Asgr2, Tat, Atp5mc1, Atp5mf, Atp5pb,
Avpr1a, Azgp1, Baat, Bcas2, Bckdhb, Bet1, Bkgd, Bola1, Bzw1, C18h18orf32, C1h11orf58, C1qa, C1qb, C1qc, C4bpa, C4bpb, C5h1orf210, Canx, Ccdc126, Ccl6, Cd302, Cdc42, Cdc50a, Cdo1, Cept1,
Ces1c, CES5, Cfi, Churc1, Clp1, Cmbl, Cmpk1, Copa, Cops9, Cp, Cpb2, Cpt1a, Crem, Crym, Csrp1, Cth, Ctla2a, Ctsc, Ctss, Cycs, Cyp1a2, Cyp2c11, Cyp2c22, Dhtkd1, Dnajc15,
Dnajc24, Dnase1l3, Uox, Dpyd, Dstn, Dusp11, Echs1, Egfr, Eif4a1, Eif5, Enpep, Fabp7, Fbp1, Fbxo9, Fcgrt, Fcna, Fgb, Fh, Fkbp1a, Fmo3, Ftcd, Fth1, G0s2, Gc, Gchfr,
Gdi2, Gjb1, Gk, Glul, Gnmt, Gnpnat1, Golga7, Grpel1, H1f0, Hacd2, Hacl1, Hal, Hao2, Havcr1, Hbp1, Hsbp1, Hsd17b12, Hsd17b6, HSD3B, Hspe1, Icam1, Igfbp3, Inmt, Insig2, Isca2,
Itih3, Itih4, Itm2c, Ivns1abp, Jagn1, Jtb, Kansl1l, Kansl2, Kat2b, Kdelr2, Pnp, Kynu, Lamp2, Lamtor1, Lcat, Ldha, Lipc, LOC100910973, LOC120101643, LOC498277, LOC685548, Maob, Map2k5, Marchf6, Mat1a,
Mat2b, Mbl1, Mcee, Mpc1, Mrpl15, Mrpl18, Mrpl32, Mrps23, Mrps25, Mrps33, Msrb1, Mtarc2, Mtch2, Myd88, Ndfip1, Ndufa5, Ndufb11, Ndufb8, Nedd4, Nedd8, Nek7, Nipsnap1, Nit2, Npc2, Npm1,
Nr3c1, Nrbp2, Nrep, Nupr1, Orm1, Ostf1, Otc, P4hb, Pah, Papss2, Pccb, Pck1, Pdia3, Pdia4, Pdia5, Phb2, Plac8, Plau, Plg, Pnpt1, Pnrc2, Polr2g, Polr2i, Pon2, Ppa1,
Ppif, Ppp1cc, Ppp1r3c, Prdx1, Prodh1, Psma2, Psma4, Psma6, Psmb3, Pttg1ip, Qprt, R3hdm2, Rab29, Rbp1, Rcl1, RGD1561181, RGD1565889, Rheb, Rida, Rnf139, Rnls, Rpl18, Rpl32, Rpl35a, Rpl39,
Rps17, Rraga, RT1-Da, Sar1b, Sc5d, Scp2, Sdcbp, Sdf2l1, Sdf4, Sdhd, Sds, Sec11a, Sec22b, Selenof, Selenow, Serpina10, Serpina3c, Serpina3m, Serpina3n, Serpind1, Serping1, Slc10a1, Slc16a1, Slc25a30, Slc27a2,
Slc2a2, Slco1a1, Smim14, Snrpel1, Snw1, Sod1, Sparc, Spcs3, Spp2, Srd5a1, Srsf5, Stac3, Stat2, Sub1, Sult1a1, SULT1C1, Sult1e1, Sult2a1, Tarbp2, Tbca, Thada, Timm10, Timm23, Tm4sf4, Tmbim6,
Tmed2, Tmed7, Tmem256, Tmem50a, Tnfrsf9, Tpt1, Tram1, Tsc22d1, Tspan12, Ttn, Txn1, Txnip, Tyrobp, Ube2b, Ubl4a, Ugp2, Unc5a, Upb1, Uqcc2, Uqcrh, Urah, Vegfa, Vps29, Ypel3, Yrdc

Gene set: Bupropion-895 mg/kg in Water-Rat-Liver-3d
